Bronchial Organoids Sars-Cov-2 Research GSE150819 2
Homo sapiens, Enrichr library RNAseq Automatic GEO Signatures Human

Study: GSE150819
Set type: genes differentially expressed between conditions of a GEO RNA-seq study

Up-regulated or higher (250):
CEACAM7, NFKB2, DSCAM, PLAUR, CYB5R2, CDC42EP1, FZD8, CDH5, CDH2, DELEC1, HDAC9, TNF, FDCSP, OCIAD2, GPR68, MMP9, CCDC80, GCGR, GPC4, RHCG, TMEM51, CYP27A1, ADRB2, CXorf49, TCIM,
SYNGR3, PARVB, LTB, DRAM1, PMEPA1, EMILIN2, SAT1, FBXO2, CXorf49B, GAS6, FSTL3, MMP7, C1R, HLA-B, KRT23, CALHM5, THY1, PIM1, TPST1, LIF, FILIP1L, EVA1A, TMEM92, TINAGL1, HCAR3,
RELT, BTG3, CIB1, SMOC1, FUOM, RASSF4, BHLHE41, L1CAM, CXCL6, PDGFB, ARL4C, CXCL8, CD177, CCDC8, ZFP57, DEFB4A, MELTF, CTHRC1, CCDC9B, PARM1, P4HA2, TLR2, DTNA, LOC102724560, NFKBIA,
UBD, MAFF, SVIL, CLTB, GALNT14, HMGN2P46, FEZ1, CXCL1, XDH, TAGLN, TMEM265, MMD, VIM, LIPG, SLC31A2, KRT7, SLC39A8, SAA2, AC002310.11, CXCL2, DEFB4B, SLC16A3, EXT2, RNASE7, CDKN1A,
C1orf74, DYSF, CNN1, NDRG4, PAMR1, CITED4, LMCD1, BCL2A1, GSTM3, COL9A2, COXFA4L3, SLC5A1, CAVIN3, DEPP1, IL32, RAC2, TNFAIP2, ITGA5, SERPINB6, RAB42, EMP3, LAMC2, EFNA1, RNF19B, SERPINA3,
COL22A1, WNT7A, SRD5A3, CXCL5, DUOXA2, RAET1L, CSF3, SERPINE1, CXCL3, BMP2, RBP1, RAB32, PPP2R5B, NEDD9, GRAMD1A, TSPAN2, RASD1, SLC26A4, ICAM1, S100A2, TNIP1, FN1, SPRR2A, CCL5, FAM20C,
TUBB3, SLC11A2, CSTB, RP11-726G1.1, PHLDA2, NCF2, PLAU, ANXA3, TGFBI, GRB10, IL1A, EIF4EBP1, SEMA7A, ANKRD1, MFAP2, GPR176, IFNGR2, SLC7A2, FTH1, CDKN2A, LAPTM5, DUSP1, BID, CCL20, VNN1,
ENC1, IER3, MFGE8, THEMIS2, SSC4D, FAM181B, TNFRSF6B, HEPHL1, ADAM8, PLTP, IL17REL, BMP1, MSC, SPRR2F, VNN3P, MCHR1, CST6, LGALS1, BPGM, TMEM132A, CDA, INHBA, FBXO32, SPRR2D, HSD17B14,
FADS3, DUOX2, POU2F2, ULBP2, SAA1, KYNU, HES4, PXDN, AZIN2, MOCS1, ADAM19, ATRNL1, ADAMTS7, SELENOK, OVOS2P, SYNDIG1, GPR132, PGM1, GADD45A, CYGB, IL1B, NOTCH4, RASD2, MYO1E, ASPHD1,
IL36G, PDCD1LG2, TNFRSF12A, PGF, C3, MT2A, GGT1, PFKP, ASB2, GBP2, TAGLN2, FGF1, MMP28, CHRNB1, C1QTNF1, EDN1, SLC34A2, ZC3H12A, TNFAIP3, RFTN1, NTM, ODAPH, KRT6B, FAP, IGFBP7

Down-regulated or lower (250):
ESPL1, LGALS9B, GLI2, GCLC, KRT15, KRTDAP, CROCC, PRKDC, RGMA, TMEM63C, CEBPA, THRB, KRT13, ARHGEF26, LMO2, CDKN2C, PEG10, PTGFR, DUSP2, NFATC3, ASPG, PLAC8, SNX31, CHP2, BNIPL,
CCDC3, CPA4, FAM131B, C14orf132, EGR1, ABLIM1, PPL, ABO, ANXA10, GBP6, KCNJ16, ARHGAP23, EMP2, POSTN, LRIG1, PCMTD2, AURKB, IFT80, AGER, CACNA1D, LGALS9C, LTB4R, EYS, FABP5P7, AJAP1,
MKI67, FBLN2, FOXN3, PTPRZ1, MTND4P20, SDR9C7, HOPX, KRT10, ZBTB44, LTB4R2, ENTPD5, CYP4F3, VIPR1, ABCC5, UHRF1, PPM1L, LMTK2, C9orf152, PLA2G4B, MEIS2, GATM, SLC10A5, CLU, PLA2G4F, AZGP1,
TSHZ1, WNK2, SRGAP3, TMPRSS11B, KRT1, SACK1D, PROC, GUCY1A1, ELN, APCDD1, ODC1, NUDT3, IL33, GSTA9P, GPD1L, COL4A6, NBEAL2, IGSF10, MAN1C1, SPINK5, SLC27A2, FGFR3, ANKRD35, RIPOR2, VAV3,
TCEA3, KIAA1671, NGEF, E2F1, CERS3, CYP4F12, MYBL2, PLCE1, RDH12, EGR3, MAP3K14, RP1-152L7.5, NSD2, TCF4, OPCML, GSTA4, DMRT2, ALDH5A1, SBSN, FZD1, ADH7, KRT14, TP73, CYP4F22, CHST9,
ANGPTL2, HPSE, TSLP, TET3, GPC3, KRT77, SASH1, SOSTDC1, SPTSSB, COMP, SIX2, CYP4B1, KLK11, SOBP, NAPRT, EPHB6, FAM13B, SLC16A5, FOXP2, GRIK3, EEIG2, NHSL2, PLK1, DSG1, CRNN,
NPNT, ALDH3A2, HMCN1, MUC16, DCLK1, CDH26, IQGAP3, LZTS1, INCENP, SPRR3, HS3ST6, HNRNPA1P33, ANKH, GALNT4, KRT4, AADAC, TNS2, ALDH3A1, AQP5, MXRA8, NOS2, BMP7, RALGPS1, MBTD1, TTN,
EPHA4, ABHD2, PAX9, MPPED2, SEMA5A, RPTN, EML4, SKP2, GLI1, PRKCB, AUTS2, IRAG2, RXRA, SHMT1, RAPGEFL1, CEMIP, CAMKK1, HMGB2, SPINK7, TINCR, RP11-468E2.2, TP53INP1, TMPO, ANXA9, LRRC37A4P,
GSR, RP11-33O4.2, CXCL14, SOX2, NKX3-1, P2RY1, TACC3, SLC1A3, PRDM11, COL21A1, CDHR1, SELENOP, FREM2, ARHGAP19, NWD1, FAM3B, SMARCA2, DEPTOR, PBX1, SESN3, RASSF5, TGM3, NFIA, SLC16A9, NPIPA3,
FAM111A, GSTA1, RERG, AQP2, KCNJ5, SYNPO2, MCM4, PCDHAC2, E2F2, PDCD4, KIFC1, AKR1B10, SLC7A8, DAPL1, EVPL, SOX21, TENT5C, GSTA2, FOXN1, JMJD7-PLA2G4B, ZNF608, TMT1A, PRSS23, CYP2C9, IQANK1
